MAP3K1 INHIBITION HUMAN GSE55624 SAMPLE 306
Homo sapiens, KEA3, kinase perturbations GEO library

Content: genes that change after a single kinase is perturbed (GEO study)

Genes (326):
IER3, HSPH1, CIAO2A, DENND6A, SEPTIN10, FGF19, MIR1244-3, FGF13, KLHL5, NELL2, ITGA6, NAA20, EIF1AX, ERRFI1, SLC20A1, PARP4, C16orf54, EPHA2, ASAP2, YBX1, EBNA1BP2, FANCI, CDCA5, SOX9, LOC100509558,
IER2, ILF2, NME1, GLUD1, LOC100130468, COA6, LSM12, TNFRSF1B, SPIN1, ZNF280C, KCNJ5, CYB5B, TMEM243, SPRY2, APOBEC3G, E2F7, TMA7, AHCY, RFWD3, APOBEC3C, SLC25A32, SLBP, VRK1, LOC100506979, UHRF1,
EZH2, CCND1, NUP35, FAM171B, BNIP3L, PPP1R2, FABP5, RBX1, PRIM1, PLS1, CIP2A, CXCR4, FANCL, NCAPD2, ETV3, MGAT5, CCNE2, RNPS1, IPO5, SCD, GABPA, RCC2, SINHCAF, SORBS1, NET1,
AMD1, CPOX, COX20, UXS1, ADORA2B, IPO7, LCN2, UBE2T, PCBP1, KIF20A, PTMAP5, TINAGL1, SNRPG, DUSP5, RMI2, IER5, AFAP1L2, ARHGAP12, HSD17B11, ADNP, CRIPTO3, DHRS3, DBF4, CTNNAL1, SMC4,
STIP1, GMNN, ABTB3, TPST1, TRBC1, METTL9, RHNO1, DCLK1, GLRX, EIF4A3, UBE2C, PMAIP1, STIL, ANKRD1, LOC284023, SLC16A1, YAP1, MCM6, CDK1, HJURP, ANKRD28, DCPH1, LCLAT1, PALD1, POLA1,
ANP32B, PRKCI, CORO1C, INTS2, LSM5, DDX18, TIPARP, MSL2, ALDH1A3, ZNF367, LSM1, DCUN1D3, CENPH, TMEM47, CTDSP2, MAGOH, SLC16A6, NXT1, HAT1, CBFB, PTPRN2, TMEM135, EIF4B, IGFBP3, NEMP1,
IRF2, CDCA4, SLC25A5, OSBPL3, PBK, GCH1, MAFF, EMP1, STARD4, TRIP13, KLF10, SAT1, DNAJB6, RPA2, RANBP1, ITGB5, LSM4, NGFR, IL17RD, PIM1, SMC2, LPCAT2, AATF, CEP78, ANLN,
HMGA1, AKAP12, MELK, PTGES3, BANF1, ZWINT, ZFAND1, LYRM1, RRM2B, ASF1B, MORC4, ANXA6, UBR7, PKIG, EXOSC8, DCBLD2, RPA3, EAPP, CKS1B, SERPINE1, SYNE3, MRPL18, FBXO5, DPYSL2, EGR1,
ATF1, AP1S2, RRM2, SH3KBP1, NUDT15, NEIL3, RFC3, NRARP, TBL1XR1, TGFBI, H1-0, SDHAF3, GJB1, SRSF2, MCM7, RAD51AP1, POLE2, MND1, PTMA, TNS4, PA2G4, GLI3, SUDS3, TBC1D4, DDX5,
ZIC2, CDK8, SAV1, RMI1, SMURF2, RFC5, GLRX5, CCT5, TMEM258, DHFR, PCLAF, TYMS, LTA4H, ATOX1, SNRNP40, ETV5, SEH1L, MALL, EPAS1, BUB1B, CDCA7L, TMEM163, RBM7, GLOD4, H2AZ1,
RRM1, NUP107, CHST11, EEIG2, SPC25, ETV4, EN2, FEN1, EDAR, KDM3B, ACYP1, IGFBP4, SPRY4-IT1, GPR137B, UNG, AURKA, SRRM1, USP1, EPHA4, CCDC43, SKA2, SPRY4, PCNA, DCK, LOC93622,
LOC100506728, RPIA, SLC39A10, KIF11, PPIL3, NIP7, EGR3, MSH2, MCM2, CDC7, RFC4, MCM3, GOLPH3, ABHD3, RFLNB, NCAPG2, WNT5A, RBBP8, DTL, ABLIM1, C1QBP, PDGFA, TIAM1, H2BC11, NEK7,
LIMS3, PABPC4, POC1B, FAT1, NCAPH, HSP90AB1, SLC7A5, MMD, DUSP6, RAB8A, IFRD2, TSPAN5, GINS1, H3C3, PRKDC, CCNG1, SPIN4, DNMBP, CHEK1, NDC80, NUCKS1, DNAJB1, DUT, RUMY4, CCP110,
HSPA1B
